Gene set: M6A Sorafenib-Resistance Foxo3-Mediated Autophagy GSE143233 1
Species: Homo sapiens
Database: Enrichr library RNAseq Automatic GEO Signatures Human
Study: GSE143233
Set type: genes differentially expressed between conditions of a GEO RNA-seq study

Up-regulated or higher (250):
AARS1, ABLIM3, ACD, ACMSD, ADA2, ADAM19, ADORA3, AKAP12, ALPL, ANGPTL4, ANO5, AOAH, APOBEC3D, APOBEC3G, ARHGAP4, ART4, ASPHD1, BCO1, BICD1, C1orf162, C1QA, C1QB, C1QC, C3AR1, C3P1,
C5AR1, C9, CCDC198, CCR1, CD163, CD163L1, CD200R1, CD209, CD300C, CD53, CD68, CD84, CD86, CDHR2, CDT1, CEACAM1, CEBPD, CENPN, CH17-224D4.2, CMKLR1, CNTNAP1, COL5A3, CP, CPVL, CSF1R,
CTD-2116N17.1, CXCR2P1, CYB5B, CYBB, CYP2C18, DDC, DEF8, DLGAP5, DUSP15, EBI3, EMB, EPB41L3, EPOP, EVI2A, EVI2B, FABP1, FAM78A, FANCA, FBN3, FCER1G, FCGR2A, FCGR3A, FGL1, FGL2, FLOT2,
FOLR2, FPR3, GADD45B, GAPDH, GBA3, GBP1, GBP5, GPD1, GPI, GPNMB, GPR183, GPX2, GSDME, GSTM4, GTF2H2C_2, GYPC, HAVCR2, HCLS1, HLA-DMB, HLA-DOA, HLA-DPA1, HLA-DPB1, HMMR, HMOX1, HNF4G,
HPD, HSPA4L, HSPA7, HTR2B, ICAM1, IGHG1, IGHG2, IGHV1-46, IGHV3-21, IGHV3-23, IGKV1-33, IGLC1, IGLC2, IGLC3, IGLL5, IGLV1-40, IGLV1-47, IGLV1-51, IGLV2-14, IGLV3-1, IGLV3-19, IGLV6-57, IGSF6, IKBIP, IL10RA,
ITGAX, ITGB2, JCHAIN, KDM5D, KIF20A, KRT17P8, LAIR1, LAP3, LAPTM5, LBP, LCP1, LCP2, LIFR, LILRB2, LILRB4, LRP4, LSP1, LY86, MANEAL, MASP2, MCM2, MMP19, MMP9, MPEG1, MS4A4A,
MS4A6A, MS4A7, MSR1, NALF2, NCF1B, NEB, NFAM1, NNMT, NOB1, NR1I2, NUSAP1, OAS3, OPA3, OR2I1, OSMR, PABPC4, PARVG, PCDHGB5, PCK1, PDCD1, PDGFRL, PDPR, PLEKHA4, PLGLB2, PSKH1,
PTGR1, RAB3C, RASD1, RASL11A, RCSD1, RECQL, RGS1, RIN3, RNASEH2A, RP11-400G3.5, RP11-463D19.2, RPL28, RPS4Y1, SAMSN1, SCAMP5, SCGN, SDS, SEC14L4, SERPINA3, SF3A3, SF3B3, SHFL, SHMT2, SIGLEC1, SIGLEC7,
SIT1, SLA, SLAMF8, SLC13A5, SLC17A3, SLC22A11, SLC25A18, SLC25A47, SLC25A5, SLC28A1, SLC37A2, SLC43A3, SOD2, SPP1, SPSB1, SPX, SRGN, SRRM3, STAB1, STAC3, STEAP3, STX11, TAT, TENM2, TFEC,
TGM2, TIMD4, TKT, TLE2, TLR2, TMEM37, TP73, TPSAB1, TPSB2, TRAC, TREM2, TRIM55, TYROBP, USP10, VCAM1, VSIG4, WIPF1, WIPF3, ZC3H18, ZFY, ZIC1, ZIC4, ZNF229, ZNF606, ZNF671

Down-regulated or lower (250):
SFT2D2, TCTA, HMGN3, ZNF354A, DGKE, LNX1, STARD10, SKA2, FAM47E-STBD1, CYSRT1, SMARCD2, YBX2, COL9A3, CTC-435M10.3, ACP6, AC110615.1, SLAIN2, VIL1, SDC4, GLCCI1, NSUN5P2, VAMP2, SMYD2, SPEF1, RAB40B,
TSPAN12, SVIL, SOWAHB, LYST, KRABD5, REEP3, PIAS3, GSTA4, C17orf67, SNX11, MIR1199, TMEM168, CPE, MOK, HYCC2, SEMA6D, GBA2, TARBP1, LYPD3, IFT54, MICAL2, OARD1, ZNF468, SLC25A27, ATP1B2,
ITPRID2, FARP2, FAM24B, CACNA2D2, PPIL3, ATG4B, MYO15B, FOXL2NB, AIFM3, CTF1, MATCAP2, TMEM61, CLDN12, PRODH, GPHRB, CRACR2A, EPHA1, RP11-577H5.5, CYP3A5, ADIRF, MTURN, FAM76A, DESI2, PDIA3P1, ZNF652,
DNAH17, CBR4, TBPL1, SERTAD2, EVPL, SYPL1, YPEL2, CYTH1, TIMM10B, WDR45B, GNE, RAP2A, PELI1, DOK7, USH1C, POLR2J2, NDUFAF8, COX20, CCNG2, GRTP1, GPCPD1, GTF2IP1, DCTN3, ZNF117, SUCO,
NPTN, MAP1LC3A, SLC29A1, CLOCK, CHCHD1, ST6GALNAC2, TMEM8B, RP4-635E18.9, NAA38, WASH6P, B3GAT2, METTL3, NEK7, GALK1, MXRA7, ZNF391, ZNG1E, KIF12, RALGPS1, STEAP1, CACNB2, MAP3K8, PRKRIP1, TGFB2, RNF103,
TMEM45B, CAMK2G, CRB3, GET4, MUC20P1, SETBP1, ZDHHC21, YPEL3, UBE2E3, LLGL2, ICA1, HNRNPDL, FRZB, PYROXD2, RASAL2, AZGP1, RND2, PTK6, MBTD1, BET1, GRHL1, ATL1, RAB26, BLCAP, CNTNAP2,
LRRK1, THBS4, LRCH4, VASN, B3GNT2, NEK3, UAP1, EDEM3, PEX11B, PPP4R1L, CREBZF, SNTA1, ARID2, MREG, GOSR2, STEAP2, MFSD11, CACNA1I, MPZL3, COPZ2, TRIM2, ENPP4, FAM149A, FAM50B, POLR2J3,
THBS3, ATOSB, ZNF83, RAB22A, USP46, VIPR1, EEIG1, KLF10, MAST3, NRXN3, TMPRSS2, ASNS, VAMP4, SMURF2, HSPA1L, GJC3, DTX3, BMPR2, UBE2F, MIF4GD, ZDHHC11B, RPS9P1, PGC, BP-21201H5.1, BDKRB1,
RNF38, GID8, PRRG4, SIM2, SYNGR1, AC011043.1, ZACN, ARRDC4, TAB2, YOD1, SUN1, ALS2CL, CELF5, DCUN1D2, NR1D1, ERV3-1, FBXO9, ENTPD8, RP11-504P24.3, IGF1R, CCZ1, DENND1B, CACNA1F, RSRP1, DOLPP1,
ITGB1P1, UNC13B, GTF2IP4, BCKDHB, TBCD, GSTO2, UPK3BL1, IL1RN, ZMYM2, EPB41L4B, KIAA1143, PIK3C2B, PLPP2, TMEM79, GK5, PFKFB2, VEZF1, PYURF, CHADL, TC2N, B3GALT4, ESPNL, CAPS, ACVR2A, CAB39
